LJP005 HS578T 24H-enzastaurin-10
Homo sapiens, Enrichr library LINCS L1000 Chem Pert

Set type: genes differentially expressed after treatment with a drug or compound
Resource: https://clue.io/

Up-regulated or higher (68):
- AMDHD2 (amidohydrolase domain containing 2)
- ANKRD10 (ankyrin repeat domain 10)
- ARHGEF3 (Rho guanine nucleotide exchange factor 3)
- ARL4C (ARF like GTPase 4C)
- BHLHE40 (basic helix-loop-helix family member e40)
- BHLHE41 (basic helix-loop-helix family member e41)
- CA12 (carbonic anhydrase 12)
- CD24 (CD24 molecule)
- CHST15 (carbohydrate sulfotransferase 15)
- CLIC5 (CLIC family member 5)
- COL11A1 (collagen type XI alpha 1 chain)
- COL14A1 (collagen type XIV alpha 1 chain)
- CRABP1 (cellular retinoic acid binding protein 1)
- CTSV (cathepsin V)
- CXCL14 (C-X-C motif chemokine ligand 14)
- CXCL5 (C-X-C motif chemokine ligand 5)
- DHCR24 (24-dehydrocholesterol reductase)
- DNAJC12 (DnaJ heat shock protein family (Hsp40) member C12)
- DUSP3 (dual specificity phosphatase 3)
- EDNRA (endothelin receptor type A)
- ENPP2 (ectonucleotide pyrophosphatase/phosphodiesterase 2)
- EVI2B (ecotropic viral integration site 2B)
- EYA1 (EYA transcriptional coactivator and phosphatase 1)
- F13A1 (coagulation factor XIII A chain)
- FAM117A (family with sequence similarity 117 member A)
- FAS (Fas cell surface death receptor)
- FCGR2B (Fc gamma receptor IIb)
- FOLR1 (folate receptor alpha)
- FRZB (frizzled related protein)
- FZD1 (frizzled class receptor 1)
- FZD7 (frizzled class receptor 7)
- HK2 (hexokinase 2)
- HOXC6 (homeobox C6)
- IGFBP5 (insulin like growth factor binding protein 5)
- IL1R2 (interleukin 1 receptor type 2)
- INSIG1 (insulin induced gene 1)
- LAMB1 (laminin subunit beta 1)
- LAMP5 (lysosome associated membrane protein 5)
- LY6E (lymphocyte antigen 6 family member E)
- MAB21L2 (mab-21 like 2)
- MAFB (MAF bZIP transcription factor B)
- MTDH (metadherin)
- OBSL1 (obscurin like cytoskeletal adaptor 1)
- PLK2 (polo like kinase 2)
- PMAIP1 (phorbol-12-myristate-13-acetate-induced protein 1)
- PRPH (peripherin)
- QPRT (quinolinate phosphoribosyltransferase)
- RBM47 (RNA binding motif protein 47)
- RNF144A (ring finger protein 144A)
- RPL31 (ribosomal protein L31)
- SERPINB1 (serpin family B member 1)
- SERPINF1 (serpin family F member 1)
- SETBP1 (SET binding protein 1)
- SFRP1 (secreted frizzled related protein 1)
- SHLD2 (shieldin complex subunit 2)
- SLC25A46 (solute carrier family 25 member 46)
- SLC39A8 (solute carrier family 39 member 8)
- SLC5A3 (solute carrier family 5 member 3)
- SLIT2 (slit guidance ligand 2)
- SOX4 (SRY-box transcription factor 4)
- TDO2 (tryptophan 2,3-dioxygenase)
- TLE1 (TLE family member 1, transcriptional corepressor)
- TMEM45A (transmembrane protein 45A)
- TOMM34 (translocase of outer mitochondrial membrane 34)
- TRIL (TLR4 interactor with leucine rich repeats)
- TSKU (tsukushi, small leucine rich proteoglycan)
- ZBED2 (zinc finger BED-type containing 2)
- ZFHX4 (zinc finger homeobox 4)

Down-regulated or lower (101):
- ADAM9 (ADAM metallopeptidase domain 9)
- ADIRF (adipogenesis regulatory factor)
- ALDH1A3 (aldehyde dehydrogenase 1 family member A3)
- AMIGO2 (adhesion molecule with Ig like domain 2)
- ANXA1 (annexin A1)
- ANXA5 (annexin A5)
- ASNS (asparagine synthetase (glutamine-hydrolyzing))
- ATP1B1 (ATPase Na+/K+ transporting subunit beta 1)
- AXL (AXL receptor tyrosine kinase)
- CAV2 (caveolin 2)
- CAVIN1 (caveolae associated protein 1)
- CBR3 (carbonyl reductase 3)
- CCN1 (cellular communication network factor 1)
- CCN2 (cellular communication network factor 2)
- CD59 (CD59 molecule (CD59 blood group))
- CD9 (CD9 molecule)
- CHIC2 (cysteine rich hydrophobic domain 2)
- CST3 (cystatin C)
- CXCL10 (C-X-C motif chemokine ligand 10)
- CYB5A (cytochrome b5 type A)
- DAB2 (DAB adaptor protein 2)
- DDAH1 (dimethylarginine dimethylaminohydrolase 1)
- DKK1 (dickkopf Wnt signaling pathway inhibitor 1)
- DLC1 (DLC1 Rho GTPase activating protein)
- DNAJC15 (DnaJ heat shock protein family (Hsp40) member C15)
- ECM1 (extracellular matrix protein 1)
- EFEMP1 (EGF-like fibulin extracellular matrix protein 1)
- EMP1 (epithelial membrane protein 1)
- EPAS1 (endothelial PAS domain protein 1)
- F3 (coagulation factor III, tissue factor)
- FABP4 (fatty acid binding protein 4)
- FADS3 (fatty acid desaturase 3)
- FGF2 (fibroblast growth factor 2)
- FHL2 (four and a half LIM domains 2)
- FILIP1L (filamin A interacting protein 1 like)
- FOSL1 (FOS like 1, AP-1 transcription factor subunit)
- FSTL1 (follistatin like 1)
- FXYD3 (FXYD domain containing ion transport regulator 3)
- GADD45B (growth arrest and DNA damage inducible beta)
- GARRE1 (granule associated Rac and RHOG effector 1)
- GBP1 (guanylate binding protein 1)
- GDF15 (growth differentiation factor 15)
- H1-0 (H1.0 linker histone)
- HES1 (hes family bHLH transcription factor 1)
- ID1 (inhibitor of DNA binding 1)
- IFI6 (interferon alpha inducible protein 6)
- IGFBP2 (insulin like growth factor binding protein 2)
- IGFBP3 (insulin like growth factor binding protein 3)
- IGFBP7 (insulin like growth factor binding protein 7)
- IL7R (interleukin 7 receptor)
- ILK (integrin linked kinase)
- ITGB1BP1 (integrin subunit beta 1 binding protein 1)
- ITGBL1 (integrin subunit beta like 1)
- JAG1 (jagged canonical Notch ligand 1)
- KIFBP (kinesin family binding protein)
- KLF4 (KLF transcription factor 4)
- KRT18 (keratin 18)
- LCK (LCK proto-oncogene, Src family tyrosine kinase)
- MAFF (MAF bZIP transcription factor F)
- MAOA (monoamine oxidase A)
- MGLL (monoglyceride lipase)
- MICAL2 (microtubule associated monooxygenase, calponin and LIM domain containing 2)
- MME (membrane metalloendopeptidase)
- MYBL1 (MYB proto-oncogene like 1)
- MYCBP (MYC binding protein)
- MYLK (myosin light chain kinase)
- MYOF (myoferlin)
- NQO1 (NAD(P)H quinone dehydrogenase 1)
- PDE4B (phosphodiesterase 4B)
- PDGFA (platelet derived growth factor subunit A)
- PEA15 (proliferation and apoptosis adaptor protein 15)
- PHLDA1 (pleckstrin homology like domain family A member 1)
- PHLDA2 (pleckstrin homology like domain family A member 2)
- PLAT (plasminogen activator, tissue type)
- PLPP1 (phospholipid phosphatase 1)
- PRSS23 (serine protease 23)
- PSG5 (pregnancy specific beta-1-glycoprotein 5)
- RAB3B (RAB3B, member RAS oncogene family)
- REXO2 (RNA exonuclease 2)
- RFTN1 (raftlin, lipid raft linker 1)
- RRAS (RAS related)
- S100P (S100 calcium binding protein P)
- SAMD4A (sterile alpha motif domain containing 4A)
- SEL1L3 (SEL1L family member 3)
- SERPINE1 (serpin family E member 1)
- SGK1 (serum/glucocorticoid regulated kinase 1)
- SLC25A4 (solute carrier family 25 member 4)
- SLC7A11 (solute carrier family 7 member 11)
- SMURF2 (SMAD specific E3 ubiquitin protein ligase 2)
- SPRED2 (sprouty related EVH1 domain containing 2)
- STAT1 (signal transducer and activator of transcription 1)
- THBS1 (thrombospondin 1)
- TPM1 (tropomyosin 1)
- TPM2 (tropomyosin 2)
- TRAM2 (translocation associated membrane protein 2)
- TRBC1 (T cell receptor beta constant 1)
- TUFT1 (tuftelin 1)
- TXNRD1 (thioredoxin reductase 1)
- UGDH (UDP-glucose 6-dehydrogenase)
- WEE1 (WEE1 G2 checkpoint kinase)
- ZEB1 (zinc finger E-box binding homeobox 1)
